Organism: Homo sapiens
Source: Enrichr library LINCS L1000 Chem Pert
Set type: genes differentially expressed after treatment with a drug or compound
Resource: https://clue.io/

Up-regulated or higher (56):
PCDH7, ASB4, NOSIP, ACTG1, CBLL1, ABAT, ENSA, CYP2J2, GAR1, MAST2, CASKIN2, AFF1, CYP51A1, C5, RNPS1, IGHM, ARID1A, UBE2C, CCHCR1, GJB3, IGFBP1, ARHGEF3, CD7, CMAS, EPOR,
CDH2, NR3C1, CELA2B, SMNDC1, C2CD5, ADH5, SLC14A2, ALPK3, NR0B2, KLHL35, MELK, HSPH1, PLXNA1, SLC22A1, ADCY2, DMWD, PDIA6, ATP5MG, GNAQ, ELAC2, PAX8, FBXO9, KRT10, IGFBP2, ASRGL1,
IL16, PTK2B, ARIH1, APBA1, CDHR1, TM4SF1

Down-regulated or lower (29):
ATP2B3 FERMT2 ZXDB ZNF862 CLN5 FAM120A ZWINT HUNK ULK2 GYG2 WSB2 ZXDC HUS1 DSN1 CLSPN AK2 BIRC5 TIMM9 IFRD1 PGRMC1 HTR3A IGFALS IMPG1 ATP6V0A1 WNT7A
ZWILCH OXCT1 SKIC2 TDRD3

Gene list: CPC007 A375 6H-ncgc00181736-02-10.0
